LJP007 MCF7 24H-dasatinib-0.37
Homo sapiens, Enrichr library LINCS L1000 Chem Pert

Set type: genes differentially expressed after treatment with a drug or compound
Resource: https://clue.io/

Up-regulated or higher (37):
- EPCAM (epithelial cell adhesion molecule)
- CD55 (CD55 molecule (Cromer blood group))
- ERBB2 (erb-b2 receptor tyrosine kinase 2)
- PLEKHB1 (pleckstrin homology domain containing B1)
- POSTN (periostin)
- ALCAM (activated leukocyte cell adhesion molecule)
- CYP1B1 (cytochrome P450 family 1 subfamily B member 1)
- DDR1 (discoidin domain receptor tyrosine kinase 1)
- SPP1 (secreted phosphoprotein 1)
- PXDN (peroxidasin)
- VCAN (versican)
- RGS1 (regulator of G protein signaling 1)
- LRRC15 (leucine rich repeat containing 15)
- TSPAN13 (tetraspanin 13)
- ADAM28 (ADAM metallopeptidase domain 28)
- THBS2 (thrombospondin 2)
- DUSP1 (dual specificity phosphatase 1)
- ITGB5 (integrin subunit beta 5)
- LAMA3 (laminin subunit alpha 3)
- IGFBP3 (insulin like growth factor binding protein 3)
- IER3 (immediate early response 3)
- SULF1 (sulfatase 1)
- TCIM (transcriptional and immune response regulator)
- TXNL4B (thioredoxin like 4B)
- IMPA2 (inositol monophosphatase 2)
- COL11A1 (collagen type XI alpha 1 chain)
- TFPI2 (tissue factor pathway inhibitor 2)
- MFAP5 (microfibril associated protein 5)
- DSP (desmoplakin)
- CSNK1E (casein kinase 1 epsilon)
- TSC22D1 (TSC22 domain family member 1)
- IRS2 (insulin receptor substrate 2)
- FGG (fibrinogen gamma chain)
- STXBP1 (syntaxin binding protein 1)
- SH3BP5 (SH3 domain binding protein 5)
- ZSCAN18 (zinc finger and SCAN domain containing 18)
- GREM1 (gremlin 1, DAN family BMP antagonist)

Down-regulated or lower (35):
ADCY9 AK4 ARHGDIB BID CCL20 CCND2 CHN2 CTSW EFHD2 FLNA FOXF1 GABRE IGF2BP3 IGFBP2 IPO13 ITGAE KCNE5 KCNJ2 KLK6 NIBAN1 NPTX2 NR2F2 OLFM4 PLA2G2A PLTP
PSTPIP2 PTPRN2 PTPRO RTN2 TACC1 TMSB15A TPM4 TYROBP YWHAE ZNF589
